Organism: Homo sapiens
Source: Harmonizome dataset Tahoe Therapeutics Tahoe 100M Perturbation Atlas
Set type: drug perturbation
Association: gene-drug perturbation associations by differential expression of gene following drug perturbation
Measurement: gene expression by RNA-seq

Increased expression (100):
SOD2 HSP90AB1 HDAC9 MYH9 EEF1A1 EEF2 LDHA ZSWIM6 PABPC1 B2M HIVEP2 ENO1 CANX ETS1 LOC112694756 INTS6 HSP90AA1 NEDD4L LOC102724023 CALR VCL TIPARP LAMC1 NR3C1 VEGFA
HSP90B1 KCNMA1 KYNU SFTPA2 ASPH APLP2 ATXN1 BICC1 RPS12 SP100 MSN CTSA PCBP2 HUWE1 PPP1R15A SQSTM1 FTH1 TBC1D8 EXT1 ABL2 FNIP1 EIF1 APP HSPD1 NFE2L2
RPLP0 POFUT4 PLIN2 DUSP10 MYOF TLE4 RAB7A C6orf62 EIF2AK2 TRIO PDLIM5 BASP1 VCAN SPTBN1 GOLGB1 NHS FLNA PRELID2 TRIM55 HERC4 ANKS1B KIAA1217 USP9X GBE1 RPS4X
IFIT2 HLA-E BNIP3 IGFN1 ARRDC3 SPOCK1 TPM3 ABTB2 MAGI2 MORF4L2 RUNX1 GPC6 NPM1 MYL6 SVIL SHB VIM EIF5 SOX9 KTN1 BSG HNRNPA1 RPL7 RPL4 HSPA8

Decreased expression (100):
- NAMPT (nicotinamide phosphoribosyltransferase)
- ZMYND8 (zinc finger MYND-type containing 8)
- NDRG1 (N-myc downstream regulated 1)
- FRMD4A (FERM domain containing 4A)
- UGCG (UDP-glucose ceramide glucosyltransferase)
- MARCKS (myristoylated alanine rich protein kinase C substrate)
- ELL2 (elongation factor for RNA polymerase II 2)
- MT2A (metallothionein 2A)
- TPT1 (tumor protein, translationally-controlled 1)
- FN1 (fibronectin 1)
- ITGB1 (integrin subunit beta 1)
- IER3 (immediate early response 3)
- RTN4 (reticulon 4)
- RAI14 (retinoic acid induced 14)
- IGFBP3 (insulin like growth factor binding protein 3)
- ADM (adrenomedullin)
- PAPPA (pappalysin 1)
- SCD (stearoyl-CoA desaturase)
- DCBLD2 (discoidin, CUB and LCCL domain containing 2)
- GNAS (GNAS complex locus)
- HLA-B (major histocompatibility complex, class I, B)
- TPM4 (tropomyosin 4)
- WSB1 (WD repeat and SOCS box containing 1)
- COL1A1 (collagen type I alpha 1 chain)
- TANC2 (tetratricopeptide repeat, ankyrin repeat and coiled-coil containing 2)
- ZNF292 (zinc finger protein 292)
- AGAP1 (ArfGAP with GTPase domain, ankyrin repeat and PH domain 1)
- GLIS3 (GLIS family zinc finger 3)
- PDE10A (phosphodiesterase 10A)
- ABCA1 (ATP binding cassette subfamily A member 1)
- PTPN12 (protein tyrosine phosphatase non-receptor type 12)
- UBE2E2 (ubiquitin conjugating enzyme E2 E2)
- ATP13A3 (ATPase 13A3)
- SFRP1 (secreted frizzled related protein 1)
- AKAP12 (A-kinase anchoring protein 12)
- SPARC (secreted protein acidic and cysteine rich)
- HIF1A (hypoxia inducible factor 1 subunit alpha)
- POLR2A (RNA polymerase II subunit A)
- CDCP1 (CUB domain containing protein 1)
- ARFGAP3 (ARF GTPase activating protein 3)
- KDM3A (lysine demethylase 3A)
- SLC38A1 (solute carrier family 38 member 1)
- ICAM1 (intercellular adhesion molecule 1)
- RBM39 (RNA binding motif protein 39)
- RBPJ (recombination signal binding protein for immunoglobulin kappa J region)
- ACTG1 (actin gamma 1)
- EGR1 (early growth response 1)
- FTL (ferritin light chain)
- P4HA2 (prolyl 4-hydroxylase subunit alpha 2)
- ARPC2 (actin related protein 2/3 complex subunit 2)
- KPNB1 (karyopherin subunit beta 1)
- COL6A3 (collagen type VI alpha 3 chain)
- GAPDH (glyceraldehyde-3-phosphate dehydrogenase)
- DUSP5 (dual specificity phosphatase 5)
- TMEM41B (transmembrane protein 41B)
- KDM5B (lysine demethylase 5B)
- PTBP3 (polypyrimidine tract binding protein 3)
- BTG1 (BTG anti-proliferation factor 1)
- PNRC1 (proline rich nuclear receptor coactivator 1)
- FUT8 (fucosyltransferase 8)
- RAB6A (RAB6A, member RAS oncogene family)
- ANLN (anillin, actin binding protein)
- PHF21A (PHD finger protein 21A)
- RPL38 (ribosomal protein L38)
- NAV1 (neuron navigator 1)
- MAP4 (microtubule associated protein 4)
- FUS (FUS DNA/RNA binding protein)
- TMSB10 (thymosin beta 10)
- MAP3K2 (mitogen-activated protein kinase kinase kinase 2)
- PNISR (PNN interacting serine and arginine rich protein)
- CLMP (CXADR like cell adhesion molecule)
- TPM1 (tropomyosin 1)
- NPEPPS (aminopeptidase puromycin sensitive)
- AFAP1 (actin filament associated protein 1)
- SRGN (serglycin)
- IRF2BP2 (interferon regulatory factor 2 binding protein 2)
- SBF2 (SET binding factor 2)
- FOXO3 (forkhead box O3)
- DEK (DEK proto-oncogene)
- ERRFI1 (ERBB receptor feedback inhibitor 1)
- CAVIN1 (caveolae associated protein 1)
- NUCKS1 (nuclear casein kinase and cyclin dependent kinase substrate 1)
- RRBP1 (ribosome binding protein 1)
- ARF4 (ARF GTPase 4)
- ARID1B (AT-rich interaction domain 1B)
- NFKBIZ (NFKB inhibitor zeta)
- RPS24 (ribosomal protein S24)
- TOP2A (DNA topoisomerase II alpha)
- ARL4C (ARF like GTPase 4C)
- OSMR (oncostatin M receptor)
- CENPF (centromere protein F)
- CASK (calcium/calmodulin dependent serine protein kinase)
- ACSL4 (acyl-CoA synthetase long chain family member 4)
- DLG1 (discs large MAGUK scaffold protein 1)
- THBS1 (thrombospondin 1)
- TFPI (tissue factor pathway inhibitor)
- THOC2 (THO complex subunit 2)
- WDFY1 (WD repeat and FYVE domain containing 1)
- BRWD3 (bromodomain and WD repeat domain containing 3)
- YWHAZ (tyrosine 3-monooxygenase/tryptophan 5-monooxygenase activation protein zeta)

Gene list: Pralsetinib_SNU-423
Pralsetinib perturbation in SNU-423 cell line (Tahoe Therapeutics)
